# MXD1

Organism: Homo sapiens
Source: CM4AI KOLF21J CRISPRi Gene Perturbation Atlas, Harmonizome

Up-regulated genes (218):
A3GALT2, ABCA10, ABCA4, ACER2, ADAM2, ANGPTL5, APBB1IP, API5, AQP8, ARGFX, ASTL, ATP2B3, BEX2, BNIP5, BPIFB1, C1QTNF9B, C21orf58, C7orf25, CA6, CACNB1, CCDC166, CD1C, CD3D, CD5, CEACAM5,
CELA3B, CEP135, CFAP157, CFB, CH25H, CHI3L1, CHRM4, CHST4, CLDN16, CLMP, COX10, COX6C, COX7B2, CRHBP, CTAG2, CX3CL1, CYP2C9, D2HGDH, DCT, DDX6, DKK1, DLX3, DNAJC30, DNPH1, DPH7,
EDDM3A, EMX2, ENTREP1, EPS15, ESCO2, EVPLL, F13B, FAM20C, FAM81B, FAM90A12, FBXL15, FOXC1, FOXP3, FPR2, GALR3, GH2, GLUD2, GOLGA6B, GPR150, GPR78, GPX3, GRIN1, GRM3, H3-7, HAPLN2,
HBA2, HBD, HCRTR1, HORMAD1, HPF1, HS3ST6, IGFL3, IL12RB1, IL36B, IMPA1, IRGC, JAML, KCNJ15, KCNT1, KIF2C, KRT3, KRTAP9-9, LCN15, LCT, LEPROT, LIMS1, LOC107986837, LRPPRC, LRRC74B, LRRN4CL,
LVRN, LY6G6D, MAGEB3, MAGI2, MAL, MARVELD1, MED4, MEFV, MKS1, MRGPRX3, MTHFS, MTOR, MYBBP1A, MYF6, MYT1, MZB1, NIPAL4, NLRP3, NR2F2, NTRK2, NYAP2, OPLAH, OR10G7, OR4N2, OR8A1,
OR9H1, OTOS, OXER1, PAQR7, PBOV1, PCYT1B, PDC, PDSS1, PF4V1, PIGA, PITX1, PMP22, PODN, POTEE, PPP1CC, PPP1R11, PRR35, PTGDR, RAPSN, RASAL3, RDH16, REEP5, RFC5, RGPD1, RIDA,
RIN1, RNASE9, RNF112, RRAGC, RSAD2, RXFP2, SBSN, SCHIP1, SELP, SGCE, SH3KBP1, SLAMF1, SLC25A11, SLC25A52, SLC2A5, SLC4A2, SLC6A3, SMIM8, SPDYE4, SPDYE9, SPINK14, SPMAP2, SPMIP7, SS18L1, ST6GALNAC1,
STX11, TACR2, TAS2R5, TBC1D32, TCN1, TDO2, TECTB, TEKT1, TEKTIP1, TG, THSD8, TLE7, TMEM267, TMEM94, TNIP3, TPR, TPRX1, TPTE2, TRIM31, TRIM7, TTC24, TUNAR, TWIST1, TXNRD2, UBA5,
UCP1, UNCX, URGCP, VIL1, VWA7, WDR18, WFDC6, WIPF3, WNT8B, ZC3H11C, ZMYND15, ZNF134, ZNF326, ZNF366, ZNF396, ZNF593OS, ZNF648, ZNF654
